Gene set: BRD-K88378636_withaferin-a_LNCAP_3_h_1.11_um
Species: Homo sapiens
Database: Harmonizome dataset LINCS L1000 CMAP Signatures of Differentially Expressed Genes for Small Molecules
Set type: small molecule perturbation
Association: gene-small molecule associations by differential expression of gene following small molecule perturbation
Measurement: gene expression by L1000 assay

Increased expression (32):
- MCOLN1 (mucolipin TRP cation channel 1)
- CYP1B1 (cytochrome P450 family 1 subfamily B member 1)
- ALDH3A1 (aldehyde dehydrogenase 3 family member A1)
- HOXC6 (homeobox C6)
- ADIRF (adipogenesis regulatory factor)
- CLU (clusterin)
- SLC39A8 (solute carrier family 39 member 8)
- HOXC10 (homeobox C10)
- AKR1B10 (aldo-keto reductase family 1 member B10)
- NQO1 (NAD(P)H quinone dehydrogenase 1)
- ALDH1A3 (aldehyde dehydrogenase 1 family member A3)
- PAX5 (paired box 5)
- VCAM1 (vascular cell adhesion molecule 1)
- HMOX1 (heme oxygenase 1)
- DNAJB1 (DnaJ heat shock protein family (Hsp40) member B1)
- CXCL12 (C-X-C motif chemokine ligand 12)
- SERPINE2 (serpin family E member 2)
- MFAP5 (microfibril associated protein 5)
- EPHX1 (epoxide hydrolase 1)
- CXCL5 (C-X-C motif chemokine ligand 5)
- 1060P11.3
- MARCKS (myristoylated alanine rich protein kinase C substrate)
- TCN1 (transcobalamin 1)
- SATB1 (SATB homeobox 1)
- CTSB (cathepsin B)
- FZD7 (frizzled class receptor 7)
- MTA1 (metastasis associated 1)
- CCL18 (C-C motif chemokine ligand 18)
- CASP3 (caspase 3)
- TNC (tenascin C)
- HSPA6 (heat shock protein family A (Hsp70) member 6)
- RCAN1 (regulator of calcineurin 1)

Decreased expression (26):
G0S2 HLA-DQA1 UCP2 CTSH TSPAN12 TNFSF10 ADGRG6 PLAGL1 ANXA3 RTN1 VNN1 FABP4 C3 SST TNS3 GATA2 A2M PROM1 ETS2 MME ARHGAP29 DLK1 PTPRE PTPRN2 BCHE
MBOAT7
